CPC006 HT29 6H-valdecoxib-177.6
Homo sapiens, Enrichr library LINCS L1000 Chem Pert

Set type: genes differentially expressed after treatment with a drug or compound
Resource: https://clue.io/

Up-regulated or higher (18):
ADH5, ASRGL1, C2CD5, C5, CBLL1, CDH3, CDHR1, DRD2, DTL, DYNC2LI1, EBP, EDA, ERLIN1, PWP1, SMC1A, SNCA, ZNHIT2, ZYX

Down-regulated or lower (10):
ACAA2, AMDHD2, AQP1, CARMIL1, CCDC15, CYP4A11, KCNK7, MTCL1, NOS3, SH3BP5
